Organism: Homo sapiens
Source: Enrichr library LINCS L1000 Chem Pert
Set type: genes differentially expressed after treatment with a drug or compound
Resource: https://clue.io/

Up-regulated or higher (51):
PGAM1, ZNF329, AHCYL2, FBXO7, ZWINT, AKAP13, ITCH, KCNK7, CD8B, PDIA5, IFT81, RTN3, SQLE, MRM1, ZSCAN5A, EPS8, RPS6KB1, ATP6V0A1, SNAP25, PRDX3, BCKDHB, LAMC3, ZSWIM1, TRIM13, NR0B2,
OGT, KPNA6, RARB, CCL17, IDH3G, FZD1, F10, IRF1, PNLIPRP2, CFH, NR0B1, PTMA, ZWILCH, ADCY1, BCL6, OPA1, MBNL1, RFNG, KRT5, IL16, NR2F6, SLC22A1, ITGB3, WWC2, OLFML1,
IL27RA

Down-regulated or lower (50):
- ABAT (4-aminobutyrate aminotransferase)
- ABCC6 (ATP binding cassette subfamily C member 6)
- ABCC8 (ATP binding cassette subfamily C member 8)
- ACTL7A (actin like 7A)
- ADRB3 (adrenoceptor beta 3)
- AGK (acylglycerol kinase)
- AGXT (alanine--glyoxylate aminotransferase)
- ALX3 (ALX homeobox 3)
- AP3D1 (adaptor related protein complex 3 subunit delta 1)
- AQP1 (aquaporin 1 (Colton blood group))
- ARHGAP35 (Rho GTPase activating protein 35)
- ASMT (acetylserotonin O-methyltransferase)
- ATP1A1 (ATPase Na+/K+ transporting subunit alpha 1)
- ATP2C1 (ATPase secretory pathway Ca2+ transporting 1)
- ATXN7L1 (ataxin 7 like 1)
- B3GALT1 (beta-1,3-galactosyltransferase 1)
- B4GALT7 (beta-1,4-galactosyltransferase 7)
- BEX4 (brain expressed X-linked 4)
- CAPN1 (calpain 1)
- CAPN9 (calpain 9)
- CD7 (CD7 molecule)
- CD81 (CD81 molecule)
- CDK16 (cyclin dependent kinase 16)
- CDV3 (CDV3 homolog)
- CEBPB (CCAAT enhancer binding protein beta)
- CLDN7 (claudin 7)
- DDR1 (discoidin domain receptor tyrosine kinase 1)
- EHD1 (EH domain containing 1)
- EIF3M (eukaryotic translation initiation factor 3 subunit M)
- ELSPBP1 (epididymal sperm binding protein 1)
- EMC7 (ER membrane protein complex subunit 7)
- EYA2 (EYA transcriptional coactivator and phosphatase 2)
- FDFT1 (farnesyl-diphosphate farnesyltransferase 1)
- GABRB3 (gamma-aminobutyric acid type A receptor subunit beta3)
- GAPDH (glyceraldehyde-3-phosphate dehydrogenase)
- GRM4 (glutamate metabotropic receptor 4)
- GZMK (granzyme K)
- HLA-DMA (major histocompatibility complex, class II, DM alpha)
- HLA-DRA (major histocompatibility complex, class II, DR alpha)
- IGFBP1 (insulin like growth factor binding protein 1)
- IGFBP2 (insulin like growth factor binding protein 2)
- ITGA2 (integrin subunit alpha 2)
- LINC00472 (long independently transcribed non-coding RNA 472)
- PAN2 (poly(A) specific ribonuclease subunit PAN2)
- PDE4A (phosphodiesterase 4A)
- PHKB (phosphorylase kinase regulatory subunit beta)
- PPP2R5D (protein phosphatase 2 regulatory subunit B'delta)
- RAC2 (Rac family small GTPase 2)
- ZNF821 (zinc finger protein 821)
- ZNF862 (zinc finger protein 862)

Gene set: CPC002 HCC515 6H-ly 303511-10.0
